ARFGAP3
Homo sapiens, Harmonizome dataset CM4AI KOLF21J CRISPRi Gene Perturbation Atlas

ADP-ribosylation factor GTPase activating protein 3. The protein encoded by this gene is a GTPase-activating protein (GAP) that associates with the Golgi apparatus and regulates the early secretory pathway of proteins. The encoded protein promotes hydrolysis of ADP-ribosylation factor 1 (ARF1)-bound GTP, which is required for the dissociation of coat proteins from Golgi-derived membranes and vesicles. Dissociation of the coat proteins is a prerequisite for the fusion of these vesicles with target compartments. The activity of this protein is sensitive to phospholipids. Multiple transcript variants encoding different isoforms have been found for this gene. This gene was originally known as ARFGAP1, but that is now the name of a related but different gene. [provided by RefSeq, Nov 2008] (NCBI Entrez Gene Database, 26286)

Set type: gene perturbation
Association: gene-gene perturbation associations by differential expression of gene A following perturbation of gene B
Measurement: gene expression by RNA-seq

Increased expression (255):
ITGA10, HES2, TBX22, OC90, KIF12, TMEM176B, SLC7A9, ADAM7, FRMPD2, SLC16A6, ZIC4, SCN10A, ERVFRD-1, PLA2G2C, RBM44, PNMA6F, BMP8B, CHRND, UGT3A2, LIPH, DNAAF8, KCND1, GPRC6A, IL40, AMER3,
ISLR2, SLC46A3, GTF2IRD2, ELSPBP1, AADACL3, SKOR2, GJB3, GJA10, USP26, PPARA, CELF6, NANOS3, ZNF492, PRSS41, EPPIN, SIRPB2, NRAP, CDH6, ADAMTSL2, CX3CR1, NUDCD1, S100A1, SPINK13, ATOH7, ZAP70,
OR5AN1, KDM5B, PLXNA4, CHRNB4, HEPACAM2, ALX4, GNAT3, LYVE1, FETUB, GFAP, NEU4, RPL27A, HAUS8, PDE3B, RAPSN, ADAMTSL5, PTGER3, SMIM5, GNG5B, DNAAF1, STMN4, OTOR, FIMP1, PDF, ATRIP,
TMEM40, XKR3, LOC107986837, OR51M1, C15orf62, RHCE, SPI1, STPG3, CFAP97D1, BNIP5, CRACDL, SMIM38, H3C1, SQOR, RAG1, ST6GALNAC2, ALX3, VN1R1, CNTN6, ROPN1, ZNF436, ATP13A4, LOC390937, SRSF8, MYT1L,
TMPRSS11F, FAM90A26, CD96, NYAP2, ASB15, CARD16, ACOT1, PCDHB11, GPR83, LRRC70, C9, IL6, SCRT2, OR2AT4, CKM, GOLGA6L4, IL31RA, TUBA3E, PCDHB10, FGD2, ABCA4, BRDT, C11orf16, SPINK9, HKDC1,
SLC6A13, APOC2, CLEC4G, CYS1, CRHR1, NUPR1, MUC15, CYP26B1, KLK11, FAM177B, OAZ1, MRLN, TCEA3, EDN3, NXNL1, CLDN34, EHF, BTNL8, IL27, CPSF4L, HSPA1L, SMIM23, CAMK2A, TBX1, HK3,
MMAB, HLA-G, CNR2, LRRN4, NPY2R, TTC22, MTCH2, IFT88, SLC17A3, ZNF831, GOLGA8R, RIIAD1, MOBP, CYP2D6, C8G, CFP, ITGB2, ARL13A, CLEC9A, SIGLEC15, SDS, OTOP3, NT5C1A, SLC6A20, ATP10B,
MYH7B, OGFR, OR56B1, TRIM29, ICAM2, ICAM4, ZNF648, NKPD1, ALG14, GTF3A, PRR15L, ACKR1, PLGLB1, SLX1A, TRAM1L1, NUTM2D, ANKRD2, ANKRD7, OR14A16, GLT6D1, OTX1, KPNA7, FNDC1, R3HDML, RASGRF1,
TTBK1, PITX3, KCNK3, DES, AREG, KCNK4, GAGE10, CEACAM16, FGF7, IRX1, APOC4, ZNF664, ST14, SSR4, PDE1C, SYDE1, ZNF544, EEF2, RTN3, SPATA9, ZNF385C, CCDC62, CFAP77, MCUR1, CYP2F1,
RASA4, CHRNE, GNA13, TBK1, PLPPR5, MINDY4, KIF4A, MCM10, CHODL, FLYWCH1, CAND1, SPTLC1, CHKA, ATG4B, SNX12, CHST15, SDHA, PIK3R5, LONP2, PRKAB1, ERC2, PARPBP, CD2AP, YTHDC1, BMI1,
CLCN5, BPGM, MECOM, COL13A1, RAB8A

Decreased expression (130):
- WBP2NL (WBP2 N-terminal like)
- UPRT (uracil phosphoribosyltransferase homolog)
- DUSP2 (dual specificity phosphatase 2)
- JADE3 (jade family PHD finger 3)
- MLXIPL (MLX interacting protein like)
- WSCD2 (WSC domain sialate O sulfotransferase 2)
- LRRC63 (leucine rich repeat containing 63)
- LGR5 (leucine rich repeat containing G protein-coupled receptor 5)
- GATA4 (GATA binding protein 4)
- ZNF615 (zinc finger protein 615)
- MMP28 (matrix metallopeptidase 28)
- TTC5 (tetratricopeptide repeat domain 5)
- KISS1R (KISS1 receptor)
- ZNF524 (zinc finger protein 524)
- OVCH1 (ovochymase 1)
- CRIP2 (cysteine rich protein 2)
- ITIH2 (inter-alpha-trypsin inhibitor heavy chain 2)
- STEAP2 (STEAP2 metalloreductase)
- GSDME (gasdermin E)
- ATP5PF (ATP synthase peripheral stalk subunit F6)
- IL34 (interleukin 34)
- ALDH9A1 (aldehyde dehydrogenase 9 family member A1)
- DRP2 (dystrophin related protein 2)
- NOXA1 (NADPH oxidase activator 1)
- TMEM17 (transmembrane protein 17)
- CATSPER3 (cation channel sperm associated 3)
- SEMA3G (semaphorin 3G)
- PRR15 (proline rich 15)
- CCDC112 (coiled-coil domain containing 112)
- C1orf53 (chromosome 1 open reading frame 53)
- CCDC121 (coiled-coil domain containing 121)
- SPINK1 (serine peptidase inhibitor Kazal type 1)
- MAGEA4 (MAGE family member A4)
- ZEB2 (zinc finger E-box binding homeobox 2)
- SAMD15 (sterile alpha motif domain containing 15)
- SPESP1 (sperm equatorial segment protein 1)
- AKAP19 (A-kinase anchoring protein 19)
- ASPG (asparaginase)
- ADAD2 (adenosine deaminase domain containing 2)
- FBLN7 (fibulin 7)
- FGGY (FGGY carbohydrate kinase domain containing)
- PIK3C2G (phosphatidylinositol-4-phosphate 3-kinase catalytic subunit type 2 gamma)
- C1orf122 (chromosome 1 open reading frame 122)
- LINC02798 (long independently transcribed non-coding RNA 2798)
- CCNP (cyclin P)
- NGFR (nerve growth factor receptor)
- COX6A1 (cytochrome c oxidase subunit 6A1)
- NBPF3 (NBPF member 3)
- PODXL2 (podocalyxin like 2)
- ZDHHC23 (zDHHC palmitoyltransferase 23)
- RASGRP4 (RAS guanyl releasing protein 4)
- SYNM (synemin)
- SMIM20 (small integral membrane protein 20)
- SLC6A16 (solute carrier family 6 member 16)
- TCP10L (t-complex 10 like)
- GGTA1 (glycoprotein alpha-galactosyltransferase 1 (inactive))
- OCM (oncomodulin)
- IFT70B (intraflagellar transport 70B)
- MOG (myelin oligodendrocyte glycoprotein)
- MARS1 (methionyl-tRNA synthetase 1)
- LRRC38 (leucine rich repeat containing 38)
- TMEM204 (transmembrane protein 204)
- BIN2 (bridging integrator 2)
- PATE2 (prostate and testis expressed 2)
- NAE1 (NEDD8 activating enzyme E1 subunit 1)
- SGF29 (SAGA complex associated factor 29)
- POTEJ (POTE ankyrin domain family member J)
- OLFM1 (olfactomedin 1)
- GRM8 (glutamate metabotropic receptor 8)
- LRRC51 (leucine rich repeat containing 51)
- KIAA0232 (KIAA0232)
- ZNF266 (zinc finger protein 266)
- PLD1 (phospholipase D1)
- NDUFAF6 (NADH:ubiquinone oxidoreductase complex assembly factor 6)
- HMCES (5-hydroxymethylcytosine binding, ES cell specific)
- CLIP1 (CAP-Gly domain containing linker protein 1)
- SOCS6 (suppressor of cytokine signaling 6)
- AMZ1 (archaelysin family metallopeptidase 1)
- CENPC (centromere protein C)
- ACTR3B (actin related protein 3B)
- GPR137 (G protein-coupled receptor 137)
- NOP2 (NOP2 nucleolar protein)
- RPL35 (ribosomal protein L35)
- OTUD5 (OTU deubiquitinase 5)
- KIAA1958 (KIAA1958)
- WDR53 (WD repeat domain 53)
- SLX4 (SLX4 structure-specific endonuclease subunit)
- NTNG1 (netrin G1)
- CNBD1 (cyclic nucleotide binding domain containing 1)
- TNFRSF12A (TNF receptor superfamily member 12A)
- KCTD8 (potassium channel tetramerization domain containing 8)
- TRPC6 (transient receptor potential cation channel subfamily C member 6)
- SAMD14 (sterile alpha motif domain containing 14)
- RAB40A (RAB40A, member RAS oncogene family)
- CSNK1D (casein kinase 1 delta)
- SPEG (striated muscle enriched protein kinase)
- SNCA (synuclein alpha)
- TES (testin LIM domain protein)
- OTUB1 (OTU deubiquitinase, ubiquitin aldehyde binding 1)
- PIP5KL1 (phosphatidylinositol-4-phosphate 5-kinase like 1)
- MYL9 (myosin light chain 9)
- SPIN2A (spindlin family member 2A)
- ATG16L1 (autophagy related 16 like 1)
- GNL1 (G protein nucleolar 1)
- FAM13B (family with sequence similarity 13 member B)
- CD38 (CD38 molecule)
- GNAO1 (G protein subunit alpha o1)
- CENPS (centromere protein S)
- RAB29 (RAB29, member RAS oncogene family)
- EXOC5 (exocyst complex component 5)
- HMGB1 (high mobility group box 1)
- GDAP2 (ganglioside induced differentiation associated protein 2)
- CFAP418 (cilia and flagella associated protein 418)
- LRRK1 (leucine rich repeat kinase 1)
- DHFR (dihydrofolate reductase)
- CA3 (carbonic anhydrase 3)
- SAMD4A (sterile alpha motif domain containing 4A)
- SOX11 (SRY-box transcription factor 11)
- HSPA5 (heat shock protein family A (Hsp70) member 5)
- ACP7 (acid phosphatase 7, tartrate resistant (putative))
- NUDT4B (nudix hydrolase 4B)
- ALX1 (ALX homeobox 1)
- THSD1 (thrombospondin type 1 domain containing 1)
- CDK13 (cyclin dependent kinase 13)
- MMP21 (matrix metallopeptidase 21)
- SULT1A2 (sulfotransferase family 1A member 2)
- IGFL4 (IGF like family member 4)
- NPPC (natriuretic peptide C)
- RBBP4 (RB binding protein 4, chromatin remodeling factor)
- ZNF211 (zinc finger protein 211)
